CPC012 A375 6H-BRD-K45842176-10.0
Homo sapiens, Enrichr library LINCS L1000 Chem Pert

Set type: genes differentially expressed after treatment with a drug or compound
Resource: https://clue.io/

Up-regulated or higher (36):
- ACSF2 (acyl-CoA synthetase family member 2)
- ADH5 (alcohol dehydrogenase 5 (class III), chi polypeptide)
- APMAP (adipocyte plasma membrane associated protein)
- ASB4 (ankyrin repeat and SOCS box containing 4)
- ASRGL1 (asparaginase and isoaspartyl peptidase 1)
- C2CD5 (C2 calcium dependent domain containing 5)
- C5 (complement C5)
- C6orf62 (chromosome 6 open reading frame 62)
- CBLL1 (Cbl proto-oncogene like 1)
- CDC14B (cell division cycle 14B)
- CDH3 (cadherin 3)
- CDHR1 (cadherin related family member 1)
- CTF1 (cardiotrophin 1)
- CUL9 (cullin 9)
- CYP2W1 (cytochrome P450 family 2 subfamily W member 1)
- DAPK1 (death associated protein kinase 1)
- DCAF10 (DDB1 and CUL4 associated factor 10)
- DHX9 (DExH-box helicase 9)
- DTNA (dystrobrevin alpha)
- ERLIN1 (ER lipid raft associated 1)
- EXD3 (exonuclease 3'-5' domain containing 3)
- FBXL12 (F-box and leucine rich repeat protein 12)
- GRID2 (glutamate ionotropic receptor delta type subunit 2)
- HAVCR1 (hepatitis A virus cellular receptor 1)
- HSD17B11 (hydroxysteroid 17-beta dehydrogenase 11)
- JUN (Jun proto-oncogene, AP-1 transcription factor subunit)
- MACROH2A1 (macroH2A.1 histone)
- MNAT1 (MNAT1 component of CDK activating kinase)
- PDIA5 (protein disulfide isomerase family A member 5)
- PGGHG (protein-glucosylgalactosylhydroxylysine glucosidase)
- PTK2B (protein tyrosine kinase 2 beta)
- SASH3 (SAM and SH3 domain containing 3)
- SMNDC1 (survival motor neuron domain containing 1)
- TM4SF1 (transmembrane 4 L six family member 1)
- UBE2C (ubiquitin conjugating enzyme E2 C)
- ZNF512B (zinc finger protein 512B)

Down-regulated or lower (11):
- CNOT4 (CCR4-NOT transcription complex subunit 4)
- COPS8 (COP9 signalosome subunit 8)
- ARHGDIA (Rho GDP dissociation inhibitor alpha)
- ANO10 (anoctamin 10)
- ZNF821 (zinc finger protein 821)
- ASMTL (acetylserotonin O-methyltransferase like)
- ZNF83 (zinc finger protein 83)
- ITCH (itchy E3 ubiquitin protein ligase)
- ARID4B (AT-rich interaction domain 4B)
- COL2A1 (collagen type II alpha 1 chain)
- CDK5RAP3 (CDK5 regulatory subunit associated protein 3)
